Ferulic acid_A-427
Homo sapiens, Harmonizome dataset Tahoe Therapeutics Tahoe 100M Perturbation Atlas

Ferulic acid perturbation in A-427 cell line (Tahoe Therapeutics)

Set type: drug perturbation
Association: gene-drug perturbation associations by differential expression of gene following drug perturbation
Measurement: gene expression by RNA-seq

Increased expression (100):
ERRFI1 ITGB1 EEF2 EEF1A1 DCBLD2 ANXA1 HUWE1 HNRNPA1 HNRNPA2B1 TRIO UAP1 ATP11A SERPINB2 DYNC1H1 MED13L FAT1 IMMP2L NDUFV2 ALDH1A1 GASK1B WNK1 HSP90AB1 TXNRD1 DST YEATS2
MYH9 ZNF217 OLR1 SPTBN1 TPM3 XPO1 SRRM2 TAF15 MACF1 HSPA8 CSNK1A1 NONO MKI67 RPL3 PLEC CRIM1 AGAP1 TENM3 HSPA9 AXIN2 NCAPD2 APP USP9X SLC2A3 LOC112694756
NEBL KMT2D YAP1 HNRNPH1 PDE4B PRKDC RERE ASPH CAMTA1 NR5A2 PDGFC NUMA1 UBR4 EIF4B RRM2 ERC1 CPOX FLNA TMEM41B MMP12 SMYD3 PPP6R3 TBC1D5 WWOX EIF4A2
MTCL1 FEZ2 NPC1 ANKRD36 ZNF292 NHSL1 PRELID2 SET CLTC ZBTB20 ARRDC3 MSI2 PNN KLC1 HSPA4 FUS DSPP CUBN KCMF1 SMG1 KDM3A YBX1 PTPRZ1 CEP192 HNRNPU

Decreased expression (100):
VIM SEMA3A GAPDH HSP90AA1 FTL TMSB10 SCD MYL12B SLC7A11 NLGN1 CCND1 ZSWIM6 RPLP1 TPT1 LOC102724023 RPS6 STARD4 SMC4 HSPD1 ZNF804A HSPB1 HMGA2 DDIT3 RPL35A NUCKS1
BIRC3 TAF1D IFIH1 AREG RAB7A VDAC1 ATP5F1B CLDN1 PTGES3 PHACTR4 RPS24 TUBA1B ARIH1 SLC38A2 DPYD PTMA RPLP2 HSPA5 ASH1L DHX36 CCT4 JMJD1C CCDC88A U2SURP RPL34
CNRIP1 FBXO11 EIF5B RPL31 INTS6 PFN1 NABP1 MSRB3 RPL12 RPL28 TEAD1 RTN3 LRRC23 STAU1 TSC22D2 RPL27A RAPGEF6 RPS16 HMGA1 RPS19 PTMS POTEF GNAS PPP1R10 RPL8
RPS20 RPS14 ADIPOR2 TTC3 RPS29 GNB1 NBEAL1 PSMA7 RPS5 CSMD3 ARL6IP1 USP15 BPTF RPS2 BRAF HMGB1 MYL12A RPL39 RLF RAB10 HNRNPC S100A11 PNRC1 KPNB1 TBCA
